H2AC15
Homo sapiens, Harmonizome dataset CM4AI KOLF21J CRISPRi Gene Perturbation Atlas

H2A clustered histone 15 (NCBI Entrez Gene Database, 8330)

Set type: gene perturbation
Association: gene-gene perturbation associations by differential expression of gene A following perturbation of gene B
Measurement: gene expression by RNA-seq

Increased expression (194):
CIMAP2, B3GNT3, C1orf116, FAM216B, UTS2B, SPMIP10, LAIR1, FBP2, GAGE10, PSMA8, PVRIG, CD28, KCTD4, EIF4E1B, GNMT, VWC2L, CDH22, FER1L6, TMC3, CST11, TBX15, TNFSF15, CD6, NAPSA, MILR1,
PRSS41, KLRK1, SLC26A4, MS4A4E, CSH2, KCNJ1, PAX6, RNASE7, ERAP2, FAM9B, NMUR1, MYO1G, MMEL1, ALX3, SPINK13, GNRH1, ACVRL1, RGPD3, C9orf152, DEFB124, SP7, C19orf67, SLC15A5, HOXB3, FAM90A26,
CFHR4, CLEC6A, TBX10, TMIE, UGT2B4, CMKLR1, RTL1, XKR3, PAPOLB, APOBEC3H, SMLR1, ST6GALNAC1, STYXL2, RAB6D, SPDYE9, CHCT1, CPHXL, KL, ACE2, TSSK6, TSSK4, NHLRC4, ATP13A5, HDC, KLHL38,
PRB3, GGT5, VIT, ADGRG1, BHLHA9, SLC45A2, PIWIL3, IL1R2, LRRC71, GPR85, OR52P1, AKR1B15, TCF21, APBB3, PRSS55, DHRS7C, ECM1, TMPPE, ABCA10, SLITRK1, POTEF, RANBP3L, KRT17, AGAP2, NCR3,
LRRC46, LCN2, VNN2, FLRT3, MBOAT4, SERINC4, ISL1, LRRC32, CPA4, CD8A, TSKS, C17orf78, CHRDL2, WNT4, CCDC185, VWA3A, CFP, CLEC18C, SLC36A3, TMEM52B, FXYD2, OR5A1, GH2, TAS2R43, ODF4,
CYP3A43, HCLS1, TGM7, PPP1R3G, PF4V1, ERICH5, CNRIP1, VSTM5, AANAT, UBE2E3, TOR4A, S100B, DNAJB6, HDDC3, FBXW10, RBP5, GAL, HERC5, NMNAT1, GTF3C1, NDUFA3, CCDC150, MMS19, UBR1, CCDC32,
TELO2, ILKAP, TTYH3, DDTL, SLC5A8, EEF1B2, WDR37, PHACTR4, KLF5, IDH1, CREB5, BAIAP2L1, ZNF707, UTP23, GOLGA7, GOLPH3, ANKRD55, TNFRSF11B, REP15, NUDT21, RASSF9, EPN1, CDH15, TMEM179, CD320,
ISM1, ASAH2B, MSMO1, LY6E, TCF7L1, TRMU, UBASH3B, MORC3, MKNK1, GNPTAB, SEMA4A, DACT3, HEYL, ZFYVE27, DCLK2, DNAJC9, APOBEC3F, POLDIP3, ZNF598

Decreased expression (102):
- CDHR2 (cadherin related family member 2)
- TRIM34 (tripartite motif containing 34)
- XG (Xg glycoprotein (Xg blood group))
- NKX3-1 (NK3 homeobox 1)
- RHOV (ras homolog family member V)
- SLC17A6 (solute carrier family 17 member 6)
- NPIPA5 (nuclear pore complex interacting protein family member A5)
- C10orf95 (chromosome 10 open reading frame 95)
- SLC5A2 (solute carrier family 5 member 2)
- KIF2C (kinesin family member 2C)
- GAL3ST4 (galactose-3-O-sulfotransferase 4)
- ACRBP (acrosin binding protein)
- SP6 (Sp6 transcription factor)
- ATG4A (autophagy related 4A cysteine peptidase)
- GRIN2C (glutamate ionotropic receptor NMDA type subunit 2C)
- ASCL5 (achaete-scute family bHLH transcription factor 5)
- SHBG (sex hormone binding globulin)
- RPS21-DT (RPS21 divergent transcript)
- CXCL2 (C-X-C motif chemokine ligand 2)
- C17orf113 (chromosome 17 open reading frame 113)
- CFAP141 (cilia and flagella associated protein 141)
- OR2A14 (olfactory receptor family 2 subfamily A member 14)
- MEOX2 (mesenchyme homeobox 2)
- SVEP1 (sushi, von Willebrand factor type A, EGF and pentraxin domain containing 1)
- NOTO (notochord homeobox)
- OR10A2 (olfactory receptor family 10 subfamily A member 2)
- SLC16A6 (solute carrier family 16 member 6)
- FAM86B2 (family with sequence similarity 86 member B2)
- TRPM2 (transient receptor potential cation channel subfamily M member 2)
- EBF4 (EBF transcription factor 4)
- MUC16 (mucin 16, cell surface associated)
- SNX31 (sorting nexin 31)
- SMKR1 (small lysine rich protein 1)
- OR52N2 (olfactory receptor family 52 subfamily N member 2)
- KIF1C-AS1 (KIF1C antisense RNA 1)
- ACHE (acetylcholinesterase (Yt blood group))
- TFCP2 (transcription factor CP2)
- FZD6 (frizzled class receptor 6)
- SLC27A5 (solute carrier family 27 member 5)
- RBL1 (RB transcriptional corepressor like 1)
- GLCCI1 (glucocorticoid induced 1)
- METTL9 (methyltransferase 9, His-X-His N1(pi)-histidine)
- SEZ6 (seizure related 6 homolog)
- CABYR (calcium binding tyrosine phosphorylation regulated)
- AOX1 (aldehyde oxidase 1)
- LXN (latexin)
- SPR (sepiapterin reductase)
- IFIH1 (interferon induced with helicase C domain 1)
- ZNF621 (zinc finger protein 621)
- XKRX (XK related X-linked)
- FBP1 (fructose-bisphosphatase 1)
- HSPB8 (heat shock protein family B (small) member 8)
- MSH4 (mutS homolog 4)
- COL14A1 (collagen type XIV alpha 1 chain)
- PER2 (period circadian regulator 2)
- INO80E (INO80 complex subunit E)
- TFCP2L1 (transcription factor CP2 like 1)
- LY6G5B (lymphocyte antigen 6 family member G5B)
- UPK2 (uroplakin 2)
- OXTR (oxytocin receptor)
- TMEM63B (transmembrane protein 63B)
- NKX1-2 (NK1 homeobox 2)
- NXPH1 (neurexophilin 1)
- NUP133 (nucleoporin 133)
- NOC3L (NOC3 like DNA replication regulator)
- EXTL3 (exostosin like glycosyltransferase 3)
- MAPK6 (mitogen-activated protein kinase 6)
- ISOC2 (isochorismatase domain containing 2)
- PTBP2 (polypyrimidine tract binding protein 2)
- BDH1 (3-hydroxybutyrate dehydrogenase 1)
- HTRA2 (HtrA serine peptidase 2)
- SESN3 (sestrin 3)
- BRAF (B-Raf proto-oncogene, serine/threonine kinase)
- PHLDA2 (pleckstrin homology like domain family A member 2)
- NICN1 (nicolin 1, tubulin polyglutamylase complex subunit)
- DBT (dihydrolipoamide branched chain transacylase E2)
- EFNA5 (ephrin A5)
- NPIPB12 (nuclear pore complex interacting protein family member B12)
- CSTPP1 (centriolar satellite-associated tubulin polyglutamylase complex regulator 1)
- KCNQ5 (potassium voltage-gated channel subfamily Q member 5)
- H2BC11 (H2B clustered histone 11)
- GABPB1 (GA binding protein transcription factor subunit beta 1)
- ZMYND19 (zinc finger MYND-type containing 19)
- HTR1D (5-hydroxytryptamine receptor 1D)
- RBKS (ribokinase)
- RDH5 (retinol dehydrogenase 5)
- NPAT (nuclear protein, coactivator of histone transcription)
- IRX3 (iroquois homeobox 3)
- N4BP2L1 (NEDD4 binding protein 2 like 1)
- GPR75-ASB3 (GPR75-ASB3 readthrough)
- WLS (Wnt ligand secretion mediator)
- ARHGEF7 (Rho guanine nucleotide exchange factor 7)
- C5orf63 (chromosome 5 open reading frame 63)
- BEND5 (BEN domain containing 5)
- PPP2R5E (protein phosphatase 2 regulatory subunit B'epsilon)
- PABPC5 (poly(A) binding protein cytoplasmic 5)
- LGR4 (leucine rich repeat containing G protein-coupled receptor 4)
- MAZ (MYC associated zinc finger protein)
- TMTC2 (transmembrane O-mannosyltransferase targeting cadherins 2)
- PDXDC1 (pyridoxal dependent decarboxylase domain containing 1)
- KHDC1 (KH domain containing 1)
- CMTM4 (CKLF like MARVEL transmembrane domain containing 4)
